BRD-K94025757
Homo sapiens, Harmonizome dataset LINCS L1000 CMAP Chemical Perturbation Consensus Signatures

Set type: small molecule perturbation
Association: gene-small molecule associations by differential expression of gene following small molecule perturbation
Measurement: gene expression by L1000 assay

Increased expression (11):
ENOX1, ZNF384, BTN1A1, TBC1D9B, TCF7, ST3GAL6, UIMC1, DOLPP1, CDC42EP2, CMTM6, RMDN3

Decreased expression (14):
POLR2I, TBCB, CFAP46, COX6B1, RYR1, ERCC1, REX1BD, MYH1, LSM14A, UBA2, ALPL, EML1, SDHAF1, PSMB4
